CRCGN014_HEPG2_3H:N19
Homo sapiens, Harmonizome dataset Carcinogenome Chemical Perturbation Carcinogenicity Signatures

tris(1-chloro-2-propanyl) phosphate 40.0 um perturbation at 3 h in HEPG2 (Carcinogenome)

Set type: small molecule perturbation
Association: gene-small molecule perturbation associations by differential expression of gene following small molecule perturbation
Measurement: gene expression by L1000 assay

Increased expression (25):
MAP7, RPP38, UBQLN2, NUDT9, INPP4B, RRS1, HOXA10, P4HTM, NOTCH1, ABCC5, NENF, CHEK2, KCNK1, AXIN1, STAM, NT5DC2, GPER1, STIMATE, MKNK1, PLSCR3, KAT6A, TWF2, GSTZ1, CAPN1, RPS6KA1

Decreased expression (17):
- IARS2 (isoleucyl-tRNA synthetase 2, mitochondrial)
- ZNF586 (zinc finger protein 586)
- TLR4 (toll like receptor 4)
- LDHD (lactate dehydrogenase D)
- DNAJC15 (DnaJ heat shock protein family (Hsp40) member C15)
- TSEN2 (tRNA splicing endonuclease subunit 2)
- NVL (nuclear VCP like)
- ST6GALNAC2 (ST6 N-acetylgalactosaminide alpha-2,6-sialyltransferase 2)
- WDR7 (WD repeat domain 7)
- GALNT10 (polypeptide N-acetylgalactosaminyltransferase 10)
- ZNF134 (zinc finger protein 134)
- SNX11 (sorting nexin 11)
- CD58 (CD58 molecule)
- ZNF268 (zinc finger protein 268)
- ZNF211 (zinc finger protein 211)
- MTA1 (metastasis associated 1)
- MAPK13 (mitogen-activated protein kinase 13)
